Organism: Homo sapiens
Source: Enrichr library LINCS L1000 Chem Pert
Set type: genes differentially expressed after treatment with a drug or compound
Resource: https://clue.io/

Up-regulated or higher (51):
- ARMCX6 (armadillo repeat containing X-linked 6)
- ERVMER34-1 (endogenous retrovirus group MER34 member 1, envelope)
- CEP164 (centrosomal protein 164)
- ARID5B (AT-rich interaction domain 5B)
- REX1BD (required for excision 1-B domain containing)
- ESRRA (estrogen related receptor alpha)
- ASS1 (argininosuccinate synthase 1)
- CLDN7 (claudin 7)
- ADH5 (alcohol dehydrogenase 5 (class III), chi polypeptide)
- BCL10 (BCL10 immune signaling adaptor)
- BCL7A (BAF chromatin remodeling complex subunit BCL7A)
- ADRB2 (adrenoceptor beta 2)
- VAPB (VAMP associated protein B and C)
- FOXJ3 (forkhead box J3)
- GRAMD1C (GRAM domain containing 1C)
- FANCI (FA complementation group I)
- ASRGL1 (asparaginase and isoaspartyl peptidase 1)
- BCL7B (BAF chromatin remodeling complex subunit BCL7B)
- DHRS12 (dehydrogenase/reductase 12)
- ETV5 (ETS variant transcription factor 5)
- DNAH3 (dynein axonemal heavy chain 3)
- SEC61A2 (SEC61 translocon subunit alpha 2)
- CD33 (CD33 molecule)
- ABHD5 (abhydrolase domain containing 5, lysophosphatidic acid acyltransferase)
- MVB12B (multivesicular body subunit 12B)
- UBQLN2 (ubiquilin 2)
- GPATCH8 (G-patch domain containing 8)
- MYBL2 (MYB proto-oncogene like 2)
- ATF4 (activating transcription factor 4)
- CA14 (carbonic anhydrase 14)
- BABAM2 (BRISC and BRCA1 A complex member 2)
- LAGE3 (L antigen family member 3)
- PNLIPRP2 (pancreatic lipase related protein 2 (gene/pseudogene))
- ENTPD4 (ectonucleoside triphosphate diphosphohydrolase 4)
- MAP3K4 (mitogen-activated protein kinase kinase kinase 4)
- PPP1R17 (protein phosphatase 1 regulatory subunit 17)
- LOC220594
- RARB (retinoic acid receptor beta)
- BCL2L10 (BCL2 like 10)
- DHRS7 (dehydrogenase/reductase 7)
- SMARCA4 (SWI/SNF related BAF chromatin remodeling complex subunit ATPase 4)
- CYP51A1 (cytochrome P450 family 51 subfamily A member 1)
- C2orf68 (chromosome 2 open reading frame 68)
- GRWD1 (glutamate rich WD repeat containing 1)
- CDC5L (cell division cycle 5 like)
- CPSF7 (cleavage and polyadenylation specific factor 7)
- BLOC1S1 (biogenesis of lysosomal organelles complex 1 subunit 1)
- BFSP2 (beaded filament structural protein 2)
- C6orf62 (chromosome 6 open reading frame 62)
- AFF1 (ALF transcription elongation factor 1)
- ARRB2 (arrestin beta 2)

Down-regulated or lower (45):
- ABI2 (abl interactor 2)
- ATP2B3 (ATPase plasma membrane Ca2+ transporting 3)
- NPHS1 (NPHS1 adhesion molecule, nephrin)
- GABRA6 (gamma-aminobutyric acid type A receptor subunit alpha6)
- CD63 (CD63 molecule)
- NPR2 (natriuretic peptide receptor 2)
- UTP25 (UTP25 small subunit processome component)
- COPZ1 (coat protein complex I subunit zeta 1)
- HBB (hemoglobin subunit beta)
- ATRX (ATRX chromatin remodeler)
- ATP5MJ (ATP synthase membrane subunit j)
- BNIP3 (BCL2 interacting protein 3)
- H2BC8 (H2B clustered histone 8)
- ANK1 (ankyrin 1)
- KDM4A (lysine demethylase 4A)
- LHX1 (LIM homeobox 1)
- NQO2 (N-ribosyldihydronicotinamide:quinone dehydrogenase 2)
- KCNK5 (potassium two pore domain channel subfamily K member 5)
- PPIA (peptidylprolyl isomerase A)
- CPNE6 (copine 6)
- CPOX (coproporphyrinogen oxidase)
- ACAA1 (acetyl-CoA acyltransferase 1)
- TBC1D1 (TBC1 domain family member 1)
- NR2E3 (nuclear receptor subfamily 2 group E member 3)
- DICER1 (dicer 1, ribonuclease III)
- CRB1 (crumbs cell polarity complex component 1)
- DCAF11 (DDB1 and CUL4 associated factor 11)
- ATP8B2 (ATPase phospholipid transporting 8B2)
- CBFA2T2 (CBFA2/RUNX1 partner transcriptional co-repressor 2)
- KLHDC2 (kelch domain containing 2)
- MELK (maternal embryonic leucine zipper kinase)
- FBXO11 (F-box protein 11)
- CUL4B (cullin 4B)
- NRXN2 (neurexin 2)
- PPIB (peptidylprolyl isomerase B)
- TUBB6 (tubulin beta 6 class V)
- GABPB1 (GA binding protein transcription factor subunit beta 1)
- IFT74 (intraflagellar transport 74)
- ASGR1 (asialoglycoprotein receptor 1)
- LMF2 (lipase maturation factor 2)
- ALOX5AP (arachidonate 5-lipoxygenase activating protein)
- CAD (carbamoyl-phosphate synthetase 2, aspartate transcarbamylase, and dihydroorotase)
- TMEM161A (transmembrane protein 161A)
- ITSN1 (intersectin 1)
- ITGB3 (integrin subunit beta 3)

Set: CPC006 RMUGS 6H-bibr1532-80.0
